Gene list: CRCGN016_MCF10A.TP53.M_24H:N20
Species: Homo sapiens
Database: Harmonizome dataset Carcinogenome Chemical Perturbation Carcinogenicity Signatures
Description: fenthion 35.21 um perturbation at 24 h in MCF10A.TP53.M (Carcinogenome)
Set type: small molecule perturbation
Association: gene-small molecule perturbation associations by differential expression of gene following small molecule perturbation
Measurement: gene expression by L1000 assay

Increased expression (17):
- AGL (amylo-alpha-1,6-glucosidase and 4-alpha-glucanotransferase)
- WFS1 (wolframin ER transmembrane glycoprotein)
- DYRK3 (dual specificity tyrosine phosphorylation regulated kinase 3)
- EDEM1 (ER degradation enhancing alpha-mannosidase like protein 1)
- IDE (insulin degrading enzyme)
- VAV3 (vav guanine nucleotide exchange factor 3)
- ST6GALNAC2 (ST6 N-acetylgalactosaminide alpha-2,6-sialyltransferase 2)
- AGR2 (anterior gradient 2, protein disulphide isomerase family member)
- CXCR4 (C-X-C motif chemokine receptor 4)
- MMP1 (matrix metallopeptidase 1)
- WIF1 (Wnt inhibitory factor 1)
- COPS7A (COP9 signalosome subunit 7A)
- LPAR2 (lysophosphatidic acid receptor 2)
- RBM34 (RNA binding motif protein 34)
- BZW2 (basic leucine zipper and W2 domains 2)
- BACE2 (beta-secretase 2)
- UBE3C (ubiquitin protein ligase E3C)

Decreased expression (10):
OXA1L, GRN, KRT14, GMPR2, THTPA, SDHA, TINF2, METTL17, CSK, TUBA4A
